# Econazole-334 mg/kg in Corn Oil-Rat-Liver-0.25d

Organism: Rattus norvegicus
Source: Enrichr library DrugMatrix
Set type: genes differentially expressed in rat or human cells and tissues after a compound
Resource: https://ntp.niehs.nih.gov/drugmatrix/

Up-regulated or higher (281):
Abcb11, Abcc2, Abcc6, Abtb2, Acadl, Acadvl, Acox2, Acsl4, Adra1b, Akap4, Akr1c14, Alas1, Alb, Anapc2, Apoe, Araf, Asgr2, Asic3, Aspg, Tat, Azgp1, B3gnt7, Baat, Babam2, Banf1,
Bet1, Bola1, Bsg, C17h6orf62-ps1, C18h18orf32, C1h11orf58, C3, C8b, Ca3, Cacnb1, Capn15, Capn9, Cavin3, Ccdc47, Ccng1, Ccr5, Cdc45, Ces1c, CES5, Chrna1, Chst10, Cmbl, Col12a1, Col18a1, Copb2,
Cox7b, Cpb2, Cpn1, Ctsl, Cxcl1, Cyb5a, Cyp1a1, Cyp1a2, Cyp2c11, Cyp2c22, Cyp2c6, Cyp3a18, Cyp3a23-3a1, Cyp4b1, Dapk1, Ddx1, Ddx24, Degs1, Dio1, Dnajc3, Uox, Dus1l, Dusp2, Echs1, Eif2s1,
Eif2s2, Eif3g, Eif4a1, Emc6, Enpp2, Ephx1, Ephx2, Etf1, F5, Fam98a, Foxa3, Fth1, Gadd45a, Gamt, Gars1, Gatad2b, Gch1, Gda, Gdf15, Ghdc, Glod5, Glyatl2, Gnpnat1, Gorasp1, Gpha2,
Grhpr, Gsta2, Gstm1, Gsta3, Gys2, Hacl1, Herpud1, Hipk3, Hmga2, Hmgcr, Hmox1, Hprt1, Hsd17b2, Hsd17b7, Hspa5, Hspa8, Hspb8, Hspe1, Ibsp, Igf1r, Igfbp3, Inpp5d, Insig2, Jade1, Jagn1, Katnbl1,
Kcna2, Kcnh2, Kcnt1, Khk, Klf9, Kmt2b, Lactb2, Lamtor1, Lars1, Leng9, Lrpprc, Mag, Manba, Manf, Marchf6, Mat1a, Mfsd2a, Mgat3, Mgst1, Mrps5, Mtarc1, Myd88, Naxe, Ncl-ps1, Ndufb8,
Nedd4, Nlgn2, Npc2, Nptxr, Nr0b2, Nr1i2, Nradd, Nupr1, Odc1, Osbpl9, Osgin1, P2rx2, Pcmtd2, Pcsk6, Pcsk7, Pde2a, Pdia4, Pgap6, Pgrmc1, Pigr, Pigu, Pip5k1c, Pkd2, Pld2, Polg2,
Polr2i, Pon1, Popdc2, Ppm1f, Ppp4r3a, Psma4, Psma5, Psma6, Psmb3, Psmb7, Psmc2, Psmc4, Psmd4, Psmd6, Psmd9, Psme1, Psme4, Ptpn7, Ptprj, Pts, Puf60, Rabl6, Rai14, Rapgef4, Rbm25l1,
Rbp1, RGD1561181, RGD1563521, RGD1564906, RGD1565889, Rnf139, Rpl10a, Rpl39, Rps10, Rps15, Rps17, Rps19, Rps3a, Rps6, Rraga, Rrp7a, S100b, Sar1b, Sars1, Sdf2l1, Sds, Sec22b, Sec23b, Serp1, Serpina3m,
Serping1, Serpini2, Sert1, Setd1a, Shmt2, Slc10a1, Slc14a2, Slc25a30, Slc25a33, Slc2a2, Slc38a2, Slc3a2, Slc7a12, Slc7a7, Slc7a9, Slco1a8, Slk, Slpi, Smad5, Smim14, Sms, Snrnp25, Sparc, Spon2, Srm,
Stbd1, Steap3, SULT1C1, Sult1e1, Sult2a1, Synj2, Tfg, Tln2, Tmem126a, Tmem14c, Tmem256, Tnf, Tpsb2, Trnt1, Tsku, Ubald1, Ube2b, Ubr4, UGT1A6, Ugt2b15, Urah, Uso1, Usp2, Vps29, Vps33b,
Vps51, Wdr12, Wfdc2, Zeb1, Zfp354a

Down-regulated or lower (319):
Aadac, Aadat, Abhd14b, Acaa2, Acadm, Acat1, Acly, Acox1, Acp2, Acsl1, Acss2, Acta2, Adh1c, Adh4, Adhfe1, Adi1, Adtrp, Auh, Agpat2, Agt, Ahcy, Akr1d1, Aldh3a2, Aldh6a1, Amfr,
Ang, Ankrd13c, Ankrd46, Apcs, Apoa2, Apoa5, Apoc1, Arhgef19, Asgr1, Atp5f1a, Atp5f1c, Atp5f1d, Atp5mc1, Atp5mc3, Bcap31, Bri3, C13h1orf115, C1qbp, C1s, C2, C4bpa, C4bpb, Calm2, Calm3, Carhsp1,
Cbs, Ccl6, Ccs, Cdc42, Cdc50a, Cdh1, Cdo1, Cebpa, Cela1, Cept1, Chmp5, Chpt1, Cideb, Cisd1, Cisd3, Clpx, Clta, Clu, Cnn3, Comt, Cops9, Copz1, Cox5a, Cp, Cpq,
Cpt1a, Cr1l, Crot, Cth, Ctsc, Ctsf, Ctsh, Cxcl12, Cxxc5, Cycs, Cyp2a2, Cyp2f4, Cyp51, Cyp8b1, Decr1, Depp1, Dhtkd1, Dlc1, Dmgdh, Dnaaf9, Dnpep, Dram2, Dstn, Ebp, Ebpl,
Ehhadh, Ei24, Eif5, Enpep, Enpp3, Etfb, Ethe1, F10, Fabp1, Fabp7, Fads1, Fah, Fahd2a, Fasn, Fbxo9, Fetub, Fgb, Fmo1, Fzd5, G0s2, G6pc1, Gbe1, Gc, Gcgr, Gchfr,
Gck, Gckr, Gjb1, Glul, Gnmt, Gphra, Gsap, Gstt3, Guk1, Hao2, Hhex, Hibadh, Hmgcs1, Hnrnpm, Hp, Hrg, Hsd17b6, HSD3B, Hsd3b7, Id2, Itih4, Kank1, Kat2b, Kctd6, Kmo,
Kynu, Lamp2, Lamtor2, Laptm4b, Lcat, Ldha, Ldhal1, Lhfpl3, Lhpp, Lipc, LOC120102456, LOC679725, Lypla2, Lyplal1, Macrod1, Man1a1, Maob, Mdh2, Mfn2, Mgat4b, Mgmt, Mif, Mpc1, Mpst, Mrfap1,
Mrpl16, Mrps33, Mxd4, Ndufa3, Ndufa5, Ndufs2, Ndufs7, Ndufv2, Nfe2l2, Nfib, Ninj1, Nipsnap1, Nipsnap3a, Nme2, Nr1h3, Nr1h4, Nrep, Nt5e, Nudt4, Nudt7, Oaf, Orm1, Os9, Otc, P4hb,
Pabir1, Pacc1, Pah, Park7, Pcbp1, Pdcd6, Pdia3, Pdia5, Pecr, Pemt, Pex13, Pex5, Pgam1, Pgk1, Pgrmc2, Pkdcc, Pklr, Plbd2, Plg, Pmvk, Pnrc1, Pon2, Ppa1, Ppdpf, Prdx1,
Prelid1, Prkd3, Proc, Prodh2, Prph, Pttg1ip, Pxmp2, Pyroxd2, Rbis, Rdh7, Retsat, Rida, Rnase4, Rnf128, Rnf130, Rnf19a, Rnls, Rpl12, Rpl23, Rpl6, Rps11, Rps20, Rps8, Rpsa, Sc5d,
Sdf4, Sdhb, Sdhd, Secisbp2l, Selenof, Selenop, Septin9, Serpina10, Serpina3c, Serpind1, Shfl, Sigmar1, Slc16a1, Slc19a2, Slc22a18, Slc27a2, Slc38a3, Slc40a1, Slco2b1, Smpd1, Snw1, Snx2, Sod1, Sorbs1, Spop,
Spp2, Srd5a1, Ssna1, Stac3, Stard10, Stard7, Stt3b, Sult1a1, Sypl1, Taldo1, Tars1, Tgm2, Tgoln2, Timm10, Timm23, Tm4sf4, Tmbim6, Tmem150a, Tmem176a, Tmem183a, Tmem205, Tmt1a, Tpt1, Tram1, Trappc13,
Tsc22d1, Tspan12, Tspan31, Tubb4b, Txn1, Txnip, Ugdh, Ugp2, Upb1, Uqcrc2, Uqcrh, Urod, Vdac2, Vdac3, Vegfa, Vtn, Wsb2, Zfand6, Zfp36l1
